# CPC001 HCC515 6H-mek1/2 inhibitor-10.0

Organism: Homo sapiens
Source: Enrichr library LINCS L1000 Chem Pert
Set type: genes differentially expressed after treatment with a drug or compound
Resource: https://clue.io/

Up-regulated or higher (83):
AASS ABCA4 ABCC6 ADCY2 ADI1 AGPAT3 AGPAT4 AHNAK ARHGAP19 ARPC4 ASGR2 ATP6V0E1 BCKDHB BCR BTBD7 BTD BTF3P11 CACNB2 CAPRIN1 CASP10 CCDC25 CCHCR1 CCKAR CCNC CCND2
CDK10 CHML CHRNB1 CIB2 CILP CLCNKB COA1 COCH COIL CRBN CUL9 CYP2A7 CYTH1 DKFZP434A062 ECEL1 ELK1 ESRP2 GNAS GNG5 GYG2 HOXA11 HSPH1 HTR3A IGHM IKBKE
INHBE ITGA2 KAZN KIF17 LDLR LMO4 NFIB NOP14-AS1 OXA1L POU3F2 PRPSAP2 RAD50 SEC22B SPAG1 TAF1A TTC23 ULK2 ZNF783 ZNF787 ZNF79 ZNF821 ZNF83 ZNF862 ZNHIT2 ZNHIT3
ZNHIT6 ZSCAN12 ZSCAN16 ZSCAN18 ZSCAN2 ZW10 ZYX ZZEF1

Down-regulated or lower (82):
ABCG1, ADAM12, ADAMTS7, AGL, AKR1B1, ALDH3B1, ALOX5AP, AOX1, APBA1, ARHGAP26, ARHGAP35, ARHGEF3, ARL4C, ARL6IP1, ASS1, ATF7IP, ATP6V0C, ATXN2L, B9D2, BAMBI, BDNF, BICD2, CAD, CALU, CEP72,
CLEC16A, CLN8, CLTA, CORO1A, CRTAP, CRTC3, CRY2, CTBP2, CXCR4, CYLD, DAP, DNASE2, DYRK1B, EN1, ETF1, ETV5, FHL1, FSTL3, GGT1, GRB7, H2BC8, HFE, HLA-DMA, HLF, INO80B,
JUN, KIAA0509, KIR3DL1, KRT19P2, LAMA2, LAMB4, LARP1, LIN7A, LINC00472, LOX, MBNL1, MLNR, MRPL24, NPAS1, NR2E3, NTRK2, OTOF, PKLR, PNLIPRP2, PPWD1, PVALB, PVR, RALBP1, RAP2C, RBMS1,
SH3BP5, SPR, TARBP1, TM6SF1, TMEM109, TNFRSF21, ZNF10
